GSE109285 3 V 2 GLUCAGON MOUSE
Mus musculus, Enrichr library RummaGEO DrugPerturbations 2025

Study: GSE109285
Set type: genes differentially expressed after treatment with a drug or compound
Resource: https://rummageo.com/

Up-regulated or higher (985):
Smim36, Kif6, Ptpn6, Tafazzin, Ankrd24, Gtf2b, Dspp, Ppm1l, Col24a1, Cnnm1, Golga4, Crybg1, Cyfip2, Rims3, Pard3, Cep83, Afdn, Phyhip, Hars1, Caps2, Slc24a2, Aff1, Mia3, Tmem215, Cpne4,
Cdh2, Prkdc, Susd4, Tspan15, Lmbrd1, Dapp1, Prdx5, Riox2, Rfx6, Nfix, Prrx2, Chd7, Irs1, Abca5, Fnip2, Tgm5, Tas1r1, Rsad2, Hectd1, Lgals12, Aox1, Cdkl2, Prr15l, Ciroz, INS,
Nbr1, Immt, Arl5a, Ubr5, ZNF483, Ddx31, Srp72, Harbi1, Grk5, Clec12b, Pcyt1b, Kpna2, E2f1, Inpp4a, Filip1, Fcgbp, Galr3, Ca10, Dnaaf9, B3gnt3, Slc7a14, Ndufaf1, Svil, Uggt1, Cntnap2,
Sdf2l1, Gprc5c, Adam9, Plppr1, Tnik, Atp7b, Prkag2, Galnt14, Usp48, Zfp143, Cep250, Zmpste24, Gnpda1, Itgb8, Ovol2, Mia2, Trex2, Wdr11, Arhgap35, Appl2, Cd164, Cabp1, Tmigd3, Pikfyve, Ecpas,
Cpeb1, Deptor, Vti1b, Susd1, Gga2, Intu, Sepsecs, Casp3, Ccm2, Gtf3c1, Mtcl3, Pdhx, Gpx2, Nipal1, Aqr, Snx30, Sptbn4, Tmem9b, Dennd4c, Bicdl2, Lmx1b, Adora1, Nyap2, Dnai2, Lancl3,
Acaca, Sh3pxd2a, Unc5b, Fmo1, Thsd4, Farp2, Dsc2, Misp3, Igsf1, Cpm, Cyb5r3, Adarb1, Bltp1, Il17re, Hepacam2, Sorl1, Kics2, Npnt, Cdx2, Cad, Ephx1, Tmem163, Cfap69, Spdef, Fkbp9,
Tfpi2, Dipk1c, Sbspon, Abcc4, Reps2, Psd4, Myo6, Syt13, Rpn2, Sycp2, Flnb, Rbm28, Chrm3, Mcfd2, Prr29, Nfe2l1, Gdf9, Col6a6, Gpr62, Racgap1, Cerk, Rhobtb1, Tor1aip2, Mreg, Aldh1l2,
Pfkfb2, Rasgrf1, Supt6, Lgi1, Cbl, Scarb2, Adh4, Atp13a3, Kcnq4, Ntrk1, Ltbp3, Insig1, Ergic2, Chic1, Uap1l1, Ints7, St6galnac6, Prlr, Ufl1, Calr, Cdh8, Aida, Optn, Ndst1, Ubxn2a,
Selenos, Tor3a, Gne, Atp6v1c1, Pigk, Nell1, Cmpk2, ADH1C, Cdhr1, Syndig1l, Hspa5, Vps13d, Zbtb14, Mtmr7, Slc35b4, Grin1, Fgd6, Nabp1, Vwa5b1, Cda, Tnpo3, Igf2r, Hspa12a, Swsap1, Elovl4,
Nckap1, Card14, Wfs1, Fbxo3, Kpna3, Nmt2, Macf1, Insig2, Dusp14, Dlg3, Dnajc24, Pcdh15, Pcdhac1, Thada, Cdkl1, Fzr1, Uaca, Nck2, Bace2, Rec8, Glul, Tlk1, Glrx5, Spock1, Derl1,
Smcr8, Myo18a, Gpr155, Tafa5, Cldn4, Adra2a, Ghrl, Ccdc167, Rab39a, Gtpbp1, Dio1, Negr1, Dnajc10, Thtpa, ZNF646, Plcg1, Asb9, Cln5, Slc37a4, Slc9a7, Arpin, Zswim7, Gjd2, Slc7a4, Frem2,
Nnat, Tmem35a, Tssc4, Akt3, Penk, Abce1, Itgb1bp2, Cilp, Ccl28, Gnptab, Tjp2, Dop1b, Dmtn, Gpr158, Lrrc57, Nkx6-1, Atp2c1, Galr1, Ralb, Spock2, Trpm5, Prss53, Ust, Enpep, B4galnt3,
Parp9, Pdcd6ip, Dnajc1, Paxip1, Rcan2, Tollip, Gpr61, Kdm2b, Cldn7, Rprml, Fer1l6, Ddc, Sqle, Abracl, Garin3, Sars1, S100z, Ush1c, Phf20l1, Sytl4, B3glct, Entpd3, Grsf1, Anxa5, Frzb,
Jam2, Dffa, Abat, Uvrag, Tec, Epb41l4a, Itga6, Lrrfip2, Zbtb40, Galnt18, P2ry6, Tmem210, Usp53, Alg2, Tlr2, Dst, Afg1l, Ptprt, Snx5, Vps35, Cdk5rap3, Eaf1, Aagab, Gramd1c, Rtl5,
Tmem164, Il1r1, Ptges, Lrrc26, Mcc, Tmem65, Lingo3, Csnk1g2, Gng12, Prss23, Odad2, Sftpc, Mtus1, Chi3l1, Kif1b, Adam32, Tomm22, Samm50, Supt16, Fam217b, Adcy9, Scnn1g, Rab5c, Chp2, Golph3l,
Ptprf, Fbxl2, Cmbl, Nckap5, Ppp1r42, Syt14, Gpsm1, Bmal1, Ggt7, Tamalin, Sack1g, Cntn1, Slc2a2, Slc4a11, Ints14, Fam117a, Vil1, Enoph1, Muc4, Dcdc2a, Tmem229b, Sec14l1, Clpx, Tep1, Kcnf1,
Slc9d1, Zdhhc3, Vps8, Hopx, Kif19a, Nrip3, Erich3, Dzip1l, Marchf8, Pcsk1, Jak1, Ugp2, Spmip2, Sar1b, Nrdc, Galk2, Gpam, Pclo, Atg5, Baiap2, Creg1, Zcchc2, Inava, Neurl2, Brsk2,
St3gal1, Gns, Mthfd1, Nbn, Tnfrsf9, Tbc1d4, Tapt1, Dnajb11, Gucy2c, Slc9a9, Myo15b, Kcnb2, Ffar1, Eml6, Slc25a19, Gp9, Vdac1, Ffar3, Lrrc38, Cldn2, Pdia4, Mapk8ip2, Pon3, Nsd1, Atp2a2,
Stk26, Naga, Ikzf3, Efcab9, Hexa, Kcnj12, Kcnmb2, Aff2, Erc2, Vps13c, Hsp90b1, Manbal, Nek10, Rspo4, Trp53i13, Dennd2b, Chmp4c, Cacna1a, Slc4a10, Nfatc2, Lrch1, Fam171b, Lmo1, Ccdc188, Slc22a23,
Srpx2, Arhgap36, Vps50, Cds1, Gcgr, Erp29, Frey1, Derl2, Tmod1, Gpa33, Casq2, Emid1, Phb1, Phactr1, Dgkh, Limch1, Cluh, Ccdc6, Zfp346, Chst11, Ostm1, Pbx3, Gfod2, Pdzk1ip1, CKMT1B,
Clic5, Fhdc1, Lyve1, Rnf183, Gpr45, Scg2, H1f0, Naaladl1, Pttg1ip, Edn2, Herc2, Pcca, Gosr2, Ptprm, Cdkn2b, Blcap, Wls, Canx, Ncoa1, Dpp4, Znfx1, Dock9, Pigr, Prepl, Ube2g2,
Utrn, Cttnbp2, Pals2, Tm9sf3, Abcd3, Creb3l1, Dnajc3, Fras1, Fmnl2, Lrrc27, Myo18b, Tmem41b, Ppp1r3c, Bccip, Mboat4, Egfr, Emc2, Cdh7, Hcn4, Prkar2b, Prkcb, Vstm2a, Ush2a, Ccdc17, Iqgap1,
Glp1r, Emilin1, Rchy1, Trmt6, Whrn, Phactr3, Crb1, Vwa8, Pitpnm3, Ankrd44, C2cd4c, Gabbr2, Robo1, Rnf186, Nbas, Dhx29, Spcs2, Ppip5k1, Maob, G6pc2, Atp6v1e1, Nectin3, Gtf3c4, Lman1, Tbc1d16,
Trip11, Cped1, Ehhadh, Prdm9, Atp6v1d, Glra1, Ntrk2, Anks1, Cd79a, Lrrn2, Aldh9a1, Tmed1, Sltm, Dgke, Txndc11, Glce, Bag4, Rgs11, Tspyl2, Gck, Cnnm2, Gnat2, Ahcyl2, Pi4k2b, Glis3,
Bmp1, Mims2, Sv2a, Rps6ka2, Golim4, Grk3, Prodh2, Itprid2, Aopep, Ghitm, Pou6f1, Ccnb3, Prkg2, Tacc2, Slc5a11, Nars2, Pea15a, Tmtc2, Mapt, Ackr3, Rnf182, Tbc1d15, Atp6v1a, Manba, Nr1h4,
Slc1a4, Helq, Plch1, Sqor, Lad1, Usp33, Atp8b1, Eif3j1, Scel, Tmem255a, Tenm3, Mthfd2, Rnf185, Msln, Cc2d2b, Dennd2d, Papss2, Itgav, Socs2, F2rl1, Pik3ca, Rab17, Esyt1, Ttll7, Mettl18,
Ppp1r1a, Pacc1, Cln6, Inppl1, Timm22, Rragd, Psors1c2, Focad, Slc4a7, Tbc1d22b, Ccdc179, FTL, Tmem132b, Mrps34, Crocc, Csf1, Mvp, Tnfrsf1a, 4833439L19Rik, Tacr3, Pip5k1b, Edem1, Adgrf5, Prep, Skap1,
Dnm2, Abhd2, Sec16b, D5Ertd579e, Cab39l, Agxt2, B4galt5, Cpb2, Gpd2, Akap13, Klhl32, Sez6l, Sacm1l, Hrh3, Arfgef1, Insrr, Cdv3, Oxct1, Mtnr1b, Krr1, Scrn1, Cerkl, Mnx1, Prkca, Nek1,
Rtn4, Rab19, Itpr3, Nr1i2, Ttyh2, Hspa13, Pik3r3, Klhl22, Hmga1, Spg11, Pcdha9, Kyat3, Krt80, Togaram2, Acly, Nudt7, Sel1l, Bpnt1, Fam135b, Edem3, Sec14l2, Abhd17c, Ift88, Pdxdc1, Nucb2,
Ky, Dus4l, Bhlha15, Axin1, Meltf, Mpdz, Ttc28, Ubtf, Cdkl5, Slc35f5, Epb41l4b, Specc1l, Angel1, Or13j1, Rab6b, Shoc2, Ppm1h, Ypel2, Coq8a, Atp2a3, Aars1, Atf6, Anpep, Greb1l, Grip1,
Eps8, Ero1b, Gad1, Arhgef12, Trh, Lrtm3, Gpat2, Slc39a10, Hcrt, Vapb, Galnt9, Scg3, Arhgap26, Prune2, Rab22a, Dusp18, Sae1, Tor4a, Tbc1d1, St8sia5, Cracdl, Hprt1, Arl8b, Cfap36, Tulp4,
Adgrv1, Exph5, Dgkg, Arfgef2, Aqp11, Pcnx1, Gng4, Slc6a6, Frmd5, Psmd13, Rap1gap2, Polr1a, Erc1, Wdr7, Kat2b, Ica1l, Slc12a7, Setd3, Dnmt3a, Vstm2l, Fbxo40, Chd4, Adam22, Abca1, Apbb2,
Plekha6, Itpr2, Cntfr, Cpd, Prnp, Cyp2u1, Slc35f2, Idh2, Dlst, Rmi1, Syngr4, Fam151a, Slc35g1, Sntg1, Epb41l3, Mlxipl, Hs3st6, Glrx, Fkbp1b, Npr1, Golgb1, R3hcc1, Pde5a, Dok7, Tmem108,
Anks4b, Slc25a13, Psme3, Pla2g2f, Phkb, Sf3b2, Kcnip1, Kat14, Nup93, Arl6ip5, Ctnnb1, Prps1, Rabep1, Adora2b, Igsf23, Tmprss4, Sgcz, Lgalsl, Akain1, TAS2R3, Abcc2, Rpf1, Stk32a, Dlgap1, Fxyd6,
Cacna1c, Cryl1, Matn2, Pbx2, Cib3, pc, Grin2c, Atf5, Tldc2, Amhr2, Wdfy3, Mlec, Fhod3, Tmem121, Dlgap2, Tmem184a, Ap1ar, Dmxl2, Fam110b, Fam135a, Kif13b, Ucn3, Rfk, Marchf6, Ep400,
Slc6a19, Fuca1, Afg3l2, Prkce, Snx14, Pctp, Fetub, Ccdc69, Zfp541, Brwd1, Nol8, Arfip1, Xk, St8sia1, Sirpa, Mybph, Mafa, Akap6, Lrrfip1, B3galt5, Slc27a3, Tnfsf13, Kcnh8, Madd, Celsr1,
Epb41, Mlph, Tet3, Myo10, Slc16a9, Pik3c2a, Acoxl, Agpat3, Hapln4, Mrgpre, Ucp1, Kctd9, Spint1, Baz1b, Tsga10ip, Gcdh, Synj2, Stim1, Mif4gd, Mboat2, Jade2, Chga, Rassf8, Sdk2, Ahcyl1,
Slc2a5, Fig4, Ece1, Otos, Vldlr, Ric3, Chchd3, Zdhhc2, Fbxo27, Itpkb, Enho, Tmcc3, Chd3, Snph, Svip, Aqp4, Atg4a, Jakmip1, Cyb5b, Grip2, Rhbdl2, Tex29, Wdr81, Eif4g1, Nt5c3,
Anxa11, Kcnmb1, Paip2b, Dnase2b, Tle3, Rwdd1, Iapp, Psmd6, Carmil3, Foxred2, Unc80, Elovl5, Abhd15, Camk2n1, Olfm4, Scnn1b, P2ry1, Txlnb, Ivd, Th, Ptpru, Acot11, Gch1, Plxnb2, Abhd3,
Taok2, C2cd2l, Elmo1, Rnf14, Hadh, Kncn, Degs1, Galnt10, Nt5m, Clic3

Down-regulated or lower (1179):
Chrm2, Trh, Bmp2, Stmn3, Mfhas1, Creb3l3, Hecw2, Amer2, Serpina7, Adcy5, Acsbg1, Mycn, Stx1b, Slc41a2, Magi3, Klb, Map1a, Hspb1, Slbp, Kcnip3, Ano7, Lgi2, Pdlim7, Dynlrb2, Emp1,
Samd14, Fem1c, Btg2, Slc18a3, Mbnl3, Mob3a, Acer2, Sdc2, Slc5a7, Trerf1, Csgalnact1, Plagl2, Pou6f2, Itgam, Snrpe, Lrrk2, Dnajc22, Slc35d1, Stmn4, Cox20, Mtx3, Trim66, Gria2, Tmem59l, Cd83,
Ace2, Ctsz, Antxr2, Nr4a3, Adamts1, Metrn, Nab1, Mrpl48, Mgat4a, Zfand1, Cdkn2aip, Minar2, Mpp2, S100a16, Fstl4, Hk1, Bfsp1, St3gal6, Pdk4, Aknad1, Tnrc6b, Ccdc88c, Calb1, Rinl, Pcbp4,
Ankrd6, Lrrc4c, Lrrc8c, Lpl, Prag1, Vps37b, Chsy3, Akap12, Gabbr1, Kcnt2, Zgrf1, Cacna2d3, Gfra1, Rps27a, Naa16, Plce1, Prdm5, Csmd1, Znrf1, Catsper2, Mex3c, Shisa7, Fam3c, Prdx4, Elavl3,
Hexb, Actb, Peli2, Grb10, Anks1b, Gpc3, Ikbip, Il16, Ggta1, Cit, Lsamp, Castor2, Adgre5, Frrs1l, Ifnar2, St8sia2, Pls1, Col8a1, Ttc3, Eif2ak4, Dbn1, Oplah, Nrxn3, Litaf, Scin,
Gng3, Tsc22d2, Tfpi, Scn3b, Nsg2, Mrtfb, Plk2, Ipo9, Tm4sf1, Sfr1, Kirrel1, Rfx8, Kcnk3, Snap91, Wnk3, Edn3, Yap1, Mospd1, Gtf2a1l, Slc25a33, Bach2, Nxpe4, Tceal5, Cecr2, Ccdc88b,
Cnp, Npr2, Tmem201, Adam23, Neto2, Serpind1, Cd1d1, Mcam, Fam81a, Fos, Cdh9, Serping1, Gldc, Arid5b, Pwwp3b, Tob1, Itfg2, Fam184b, Nap1l3, Slc9b2, Tdrd5, Kcnc4, Nr4a1, Rps6ka1, Slc27a2,
Klf11, Vwde, Adamts9, Dusp1, Fosl2, Slc16a10, Cebpd, Onecut2, Sem1, Slc39a11, Adamts10, Cdh13, Gfra2, Pim1, Hdgfl3, Hcar1, Mageh1, Nrxn2, Bcl11a, Elavl2, Serinc5, Zbed3, Hykk, Xylt1, Slc25a53,
Sv2b, Riiad1, Tmem252, Rcn3, Ptprd, Mex3a, Arl4c, Lix1, Gata6, Ebf2, Gc, Fgf14, Slc44a5, Lama2, Adamts13, Rttn, Nlgn3, Pura, Slc40a1, Grik4, Map3k8, Ostf1, Serpinh1, Sntb1, Pak5,
Ston2, Gpr85, Rfx7, Gabpb1, Kdm6b, Trim2, Fam13a, Hand2, Me1, Catsperg2, Sfpq, Cdin1, Cystm1, Serpine1, Igfbp4, Arhgdib, Cd3e, Spns1, Gab1, Ehf, Ptgfrn, Hepacam, Ncam2, Ldha, Nap1l5,
Zmat4, Rwdd2a, Timmdc1, Rab38, Tbp, Stac2, Man2a1, Dusp10, Rai2, Pik3c2g, Usp53, Foxd3, Igsf9, Srgap3, Usp11, Atcay, Sema4g, Ugdh, Sparc, Ppp2r2b, Rimklb, Ppargc1a, Fbln5, Ranbp6, Palld,
Coro1a, Arhgap29, Fyn, Mctp2, Tgfbi, Plekho2, Hmgb3, Aatk, Necap2, Mboat1, Tram2, Cercam, Sim1, Rragb, Ddhd1, Slc1a5, Arhgef15, Fbxw10, Ctsb, Plxdc2, Nfia, Gprc5b, Cldn11, Ptchd1, Rarb,
Tst, Prr36, Ccdc125, Trim67, Gpr132, Large1, Nlgn1, Tmeff1, Slc16a11, Zfp36, Tgfb1i1, Gnas, Tmem145, Uba2, Zwilch, Spsb1, Hspb7, Col27a1, Arhgef9, Ffar4, Jun, Pcdh11x, Anxa2, Rab15, Nos1,
Klhl3, Slc26a1, Adamdec1, Rsu1, Tent5d, Anapc11, Or8i2, Adra1b, Glra3, Vegfc, Ppfibp1, Btbd8, Sipa1l2, Asb4, Spart, Clcn2, Sfrp5, Pgm5, ZNF660, E2f3, Ccdc34, Pbxip1, Sh3bgr, Kcna5, C3ar1,
Kcnc3, Gabrg3, Rad18, Scn2b, Kcnk2, Zc3hav1l, Cacna2d4, Fosb, Baiap2l1, Cldn6, Gcnt4, Dock11, Phlda1, Hdac7, Olfm1, Tmem161b, Ebf4, Rgs6, Snx16, Glis1, Creb5, Tubb4a, Asic4, Hey2, Igdcc4,
Nedd4l, Amelx, Hhatl, Rpl15, Cald1, LOC728392, Pstk, Tgfb3, Camk4, Rgs7, Brip1, Slc2a3, Cdo1, Abcc9, Pmfbp1, Adat1, Klf4, Cask, Elmod1, Slitrk1, Slc45a1, Atp11a, Pxdc1, Nostrin, Srsf12,
Lrtm2, Cysltr2, Ndrg2, Mcl1, Snx9, Pla2g4e, Sema4f, Sv2c, St8sia6, Siglec1, Shisal1, Aard, Ednra, Spats2l, Rbms1, Hs3st1, Rnf144b, Nefm, Hspb8, Amt, Egr4, Etv1, Lrrn3, Sinhcaf, Zwint,
Prrt1, Eddm3b, Zswim6, Fgf12, Cap2, Tead3, Ndrg4, Iqck, Pcsk1n, Unc13c, Ahnak2, Phox2b, Rhou, Fam89b, Stx16, Gnai1, Arhgap32, Pou4f1, Musk, Lrfn5, Chn2, Col26a1, Maoa, Sntg2, Star,
Corin, Syt7, Nlgn2, Tnfaip8l3, Or2w1, Pygo1, Zfp536, Lgals3bp, Calca, Sash1, Dtna, Ism2, Scn7a, Pou3f4, Plin3, Rpl36a, Cfb, Ttbk2, Pole, Rab3il1, Itm2b, Sox6, Rasgrf2, Gpr179, Mpst,
Trim35, Alcam, Cd247, Nedd1, Drc1, Gdpd5, Smox, Naf1, Itpr1, Ppt2, Zc3h12d, Trim59, Prrg3, Oxtr, Prkg1, Prph, Ache, Akna, Camta1, Sfmbt2, Cadm1, Rbp4, Il17rd, Kmt5a, Faim2,
Bcl2, Nova1, Arhgap6, Coro2a, Lgals1, Ripk2, Cck, Arhgap19, Cblc, Oat, Socs3, Pros1, Add2, Sorcs3, Rbms3, Mcts1, Dcn, Camk2d, Apcdd1, Bgn, Lonrf2, Zfp879, Nexmif, Sytl2, Stradb, Lrrc4b,
Gabrg1, Mical3, Igsf3, Nrp1, Cyp19a1, Plekhg5, Adm, Dusp6, Dclk1, Batf3, Pou2af3, Zdhhc9, St6galnac5, Dpysl5, Tgfb2, Samd5, Pitpnm2, Cpne8, Tub, Fgfr1, Acp1, Pgrmc1, Scn8a, Tcf7l2, Crip2,
Zyx, Icam1, Rnf112, Egflam, Rnf31, Col5a2, Egr3, Gadd45b, Ca11, Gpc6, Tiparp, Tlcd2, Snrnp70, Ncoa7, B4galt6, Sorbs3, Ttc39b, Ttc9, Camk1, Asxl3, Tubb6, Nrsn1, Kank2, Ifih1, Mapk1ip1l,
Cpsf4, Il6st, Pyroxd2, Epb41l5, Vgf, Pcdh10, Anp32a, Foxo4, Csmd2, Sass6, Triqk, Rab3c, Kcnq2, Rbfox1, Mat1a, Per1, Rassf1, Ccbe1, Ptpn14, Gas2l3, Lgals3, H1f7, Rps23, Pitpnc1, Gng2,
Ankrd34c, Nudt4, Gabra4, Basp1, Fabp1, Ngf, Lynx1, Dennd2a, Kcnj3, Nrbp2, Tinagl1, Scg5, Shank3, Slc16a7, Tnrc6c, Smad9, Serpine2, Irs2, Klf2, Slc25a30, Ablim3, Mcub, Eppk1, Ccdc39, Tro,
Amotl1, Cfap65, Calcr, Hsbp1l1, Eef1a2, Mafb, Gtf2a1, Otof, Asap2, Minar1, Tll1, Rpl22l1, Khdrbs3, Zfp696, Kctd16, Entrep1, Dyrk4, Prr3, Hycc1, Efnb2, Sox10, Mest, Ppfia2, KIAA1755, Cfp,
Lrp1, Sertm1, C2cd4d, Gpr149, Bend7, Adcy1, Zfp691, Klhdc8b, Fgb, Tspan12, Cadm2, Myo15a, Zan, Smco2, Map4k4, Cep44, Lamp5, Spred1, Olfm3, Rnf144a, Pnma8c, Ino80d, Spon2, Avpr1b, Septin3,
Fbp1, Gnb4, Slc7a2, Rnf32, Dpp10, Ccdc184, Samtor, Mpv17l, Plekho1, Katnbl1, Marchf11, Zfp385a, Stc2, Wwc2, Galnt13, Syt1, Ntng1, Ephb2, Timp2, Msi1, Med18, Pde4d, Mbd5, Fam43a, Usp13,
Gipc2, Gpr37l1, Tspan18, Vcan, Qpct, Gpr135, Elapor1, Pik3cd, Slc23a2, Col9a2, Capg, Efhd2, Cdc42ep3, Adgra1, Efhc1, Ccnt2, Il18r1, Enpp1, Gfod1, Cdhr3, Chst15, Iqcb1, Cd47, Gabrb1, Klhl13,
Arhgef40, Hsd17b3, Pde6c, Rbm24, Plagl1, Tbl1xr1, Tfap2b, Csrnp1, Apod, Ptprk, Higd1a, Gls, Dcaf17, Axdnd1, Egr1, Junb, Bcas1, Ptch1, Msi2, Armh4, Lrrtm1, Cimip2c, Slit2, Gcsam, Pcsk2,
Rbm27, Daam2, Colgalt2, Shank2, Acr, C8b, Fam107b, Pdzrn4, Cfap92, Mecom, Ascl1, Rxra, Zbtb34, Csnk1e, Ubqln2, Ncs1, Sh3bgrl3, Scn3a, Sox4, Stat4, Rbm11, Inafm2, St8sia3, Cfap20dc, Syt9,
Syt11, Dnah5, Spp1, Pmf1, Ptbp2, Npas4, Dclk2, Hectd2, Ppy, Mthfs, Gng10, Prex1, Cxadr, Gli2, Crtac1, Spry1, Dnah8, Ndn, Dclre1c, Bambi, Fkbp7, Uhmk1, Bcl11b, Marcksl1, Calhm2,
Tmem8b, Cmya5, Secisbp2l, Smco4, Lrrc8b, Itih2, Ptn, Selenoi, Nrg1, Mmp27, Tmem196, Peg10, Pgm2l1, Prom2, Zfp618, Fmnl3, Art1, Gpr137c, Ttc6, Kcnq3, Slc26a8, Rgs8, Fads3, Slc6a17, Bend6,
Fstl5, Psma1, Ppfibp2, Pcgf3, Ezhip, Ybey, Ocrl, Chst10, Sec14l3, Crebbp, Scn1a, Pipox, Cd8a, Mxd1, Sstr2, Wdr72, Kit, Mfap2, Tshz3, Wwc1, Alpl, Rab27b, Or51e2, Mterf4, Brwd3,
Sema6a, Sun2, Celf5, Mlkl, Pias1, Irf7, Rasal3, Pld5, Fhl2, Osbpl6, Ctxn2, Abcg2, Amdhd1, Nr4a2, Ccdc158, Cmtm8, Dock6, Fam168a, Fchsd2, Cdca7l, Nudt13, Gck, Ppp1r3b, Cacna1g, Dgkb,
Iqsec1, Lrrc39, Irx2, Sox5, Cd9, Klf6, Tafa2, Bmpr2, Pilra, DYNLT2, Wipf3, Lmo4, Nab2, Fndc4, Fev, Kcnd3, Pbx1, Wdr89, Col1a2, Xkr6, Myo1b, Mycbp2, Trpv2, Plxna1, App,
Ppp2r2a, Dact3, Pgr, B4galt2, Ttr, Fgf13, Nid1, S100a11, Adam19, Egr2, Lst1, Rtkn, Phf24, Crlf3, Cyria, Prickle2, Tmie, Rgs4, Arhgap20, Lats2, Irx1, Prex2, Sorcs2, Timp3, Dnajb4,
Wee1, Klf13, Rab40b, Tenm4, Shank1, Mapk4, Cfi, Pmp22, Afap1, Prr16, Chst14, Lama5, Osbpl5, Itgb6, Arhgap27, Cd36, Dzip1, Mcemp1, Nyap1, Frmpd3, Pappa2, Gprin2, Dmd, Dcp2, Prim2,
Oprl1, Nynrin, Reep1, Lrig1, B2m, Tmtc1, Apoe, Klf12, Mcoln2, Nova2, Klf8, Fnbp1, Klf7, Gpx3, Plod2, Il2rg, Irak3, Pyy, Rgs7bp, Treml2, Kif5a, Enkd1, Atf3, Snx18, Nhsl1,
Dab1, Cacng4, Adra1d, Ntn4, Slc38a5, Efcc1, Slc5a8, Arhgap4, Pcdh7, Rnd3, Ubald1, Lrrtm3, Catspere1, Slc35f4, Thsd7a, Sned1, Foxp2, Colq, Smim11, Smarca1, Gpsm2, Marcks, Nicol1, Sec23a, Hapln1,
Rgs2, Pcdh9, Atoh8, Ptpn18, Ankrd35, Chl1, Cenpk, Maml2, Gm2a, Zfp704, Mamld1, Pcyox1l, Iffo2, Nrg3, Cdk17, Zfp668, Qser1, Gcg, Bcam, Rtn1, Srgap2, Cfap263, Fgfrl1, Mdga2, Agpat4,
Plcl1, Tmem87a, Gpr173, Zfhx4, Snx20, Grik3, Cobl, Id3, Man1c1, Pcsk5, Ugt8a, Kctd17, Zkscan2, Acvr2b, Lratd1, Hpgd, Fcgrt, Cryba2, Asph, Mgat5, Hexd, Pdgfc, Plekhh2, Supt20, Tmsb4x,
Tmod3, Pcdh8, Pde8b, Cpt1c, Zbtb10, Mgmt, Vim, Mgll, Plekha3, Zranb3, Ikzf4, Lhpp, U2af2, Notch2, Mbnl2, Cfap77, Wnk2, Erbb3, Ptk7, Ptger3, Pianp, Wsb1, Lca5l, Tdrd3, Map3k15,
Nxph1, Shh, Tmem207, Cacng7, A1cf, Pxylp1, Epas1, Hlf, Cldn23, Adarb2, Atp2b3, Adamts18, Sft2d1, B4galnt1, Hspa2, Rims1, Cldn9, Pus7, Cntnap1, Sema3e, Ric1, Rhob, Tcp11, Ndst4, Myef2, Id1,
Slc7a7, Aplp2, Cdkn1c, Rhbdf1, Adrb1, Ly6k, Gata3, Rgs17, Nphs1, Septin8, Adrb3, Rpgrip1, Mansc1, Nmrk1, Foxp1, Grik2, Ctbp2, Ubash3b, Slc10a4, Nptx1, Jund, Nalf1, Slc16a2, Myof, Zdbf2,
Epb41l2, Tac1, Kdm7a, Galnt17, Kcnj6, Ppp1r9a, Ctc1, Cltrn, Agtpbp1, Glud1, Edil3, Zfp217, Dixdc1, Dysf, Nwd1, Map3k13, Ier2, Fam228b, Raf1, ZNF395, Igsf21, Wasf3, Pole2, Myo1e, Atxn7l1,
Olfml2b, Snrpd3, Prox1, Sp4, Cdh12, Rgr, Itga2b, Dnah11, Fxyd2, Dlc1, Pnoc, Afap1l1, Rgma, Sgce, Fabp7, Lamb1, Cep295nl, Cdk6, Gfra3, Rpp40, Sorcs1, Foxa1, Arc, Gria3, Astn2,
Efnb3, Mob3b
